Silenced gene: ZNF366
Species: Homo sapiens
Database: CM4AI KOLF21J CRISPRi Gene Perturbation Atlas, Harmonizome

Up-regulated genes (215):
ACSBG2, ACTL10, ADGRD1, AGA, AKR1C2, AMBP, ANKRD63, ANXA1, AP3M2, APOL6, ARF4, ARGFX, ARL5B, ARL5C, ASB16, ASCC3, ASH1L, ATF6, AURKA, B4GALNT2, BARX2, BCL2A1, BCL9, BEND7, C11orf87,
C17orf107, C1QTNF1, C4orf17, CACNA2D1, CALHM1, CCDC170, CCDC27, CD226, CD79A, CDH1, CEACAM16, CEACAM18, CFHR3, CHTF8, CIMIP4, CLCA1, CLEC20A, CLEC4D, CLYBL, CNBD2, COL19A1, COL8A1, CRYBB2, CSF1R, CSTA,
CYBRD1, CYP27B1, DERPC, DHH, DNAJB7, DQX1, DUSP13B, EBI3, ELOVL3, ELP3, EPS8L2, ETNPPL, EXTL1, F13A1, FAM237B, FBP2, FBXO40, FCRL5, FIMP1, FRK, FRMD7, FUT3, GBA3, GBP3, GC,
GCNT7, GDI1, GNLY, GOLGA8K, GPM6B, GPR68, HHEX, HPR, HRG, HS3ST6, HSD17B2, IL37, IL40, IP6K1, ITPKA, KCNK7, KHDC3L, KRR1, LAMB3, LHX5, LIN7A, LMOD3, LNPK, LOC124902436, LRRC36,
LRRC63, LRRN4, LY6G6C, LY96, MAMLD1, MAMSTR, MARCHF10, MKRN3, MORN5, MPPED2, MS4A12, MS4A15, MSX1, MUC6, MUCL1, MYBPC3, NAT2, NCMAP, NHLRC4, NIPAL4, NLRP11, NLRP6, NOX3, NR1H4, NRP1,
NT5DC1, OC90, OOSP1, OPTC, OR1A1, OR2AJ1, OR56A3, OR6B1, OSBP, OTUD4, OXER1, PAXIP1, PCDH12, PCDHA8, PCDHB4, PEX11A, PGBDF, PIH1D2, PKD1L2, PLA2G2C, PLB1, PLN, PMIS2, POU2AF1, PRR29,
PRSS21, PSCA, PSD2, PTGFR, RANBP1, RASL10A, RBFOX1, RBM19, RFX7, RGS4, RHOF, RPE65, RRP12, RSAD2, SAMD11, SAMD5, SCTR, SELENOI, SERPINA10, SERTM1, SIDT1, SIGLEC9, SLC17A6, SLC30A4, SLX4IP,
SMIM15, SPACA9, SPINK9, SPRR2A, SPTBN2, SRD5A3, SRGAP3, SRL, STAT4, TANK, TAS2R50, TBXA2R, TEKTIP1, TERB1, TF, TFPI, THSD8, TLE6, TMEM213, TMEM86B, TMIGD1, TMPPE, TMPRSS7, TNFSF9, TRIM15,
TRIM31, TSPAN32, TXNDC8, UCP3, UPB1, UTS2R, VSX1, ZBTB9, ZMYM1, ZMYND10, ZNF398, ZNF578, ZNF648, ZNF703, ZNF804A
